Organism: Homo sapiens
Source: Enrichr library LINCS L1000 Chem Pert
Set type: genes differentially expressed after treatment with a drug or compound
Resource: https://clue.io/

Up-regulated or higher (45):
- THBS2 (thrombospondin 2)
- IGL (immunoglobulin lambda locus)
- CRLF1 (cytokine receptor like factor 1)
- KDM3A (lysine demethylase 3A)
- MAP4K4 (mitogen-activated protein kinase kinase kinase kinase 4)
- PRKCB (protein kinase C beta)
- FGG (fibrinogen gamma chain)
- CD36 (CD36 molecule (CD36 blood group))
- EEF1A2 (eukaryotic translation elongation factor 1 alpha 2)
- TMEM45A (transmembrane protein 45A)
- TUSC3 (tumor suppressor candidate 3)
- BST2 (bone marrow stromal cell antigen 2)
- TMEM158 (transmembrane protein 158)
- HBE1 (hemoglobin subunit epsilon 1)
- CES1 (carboxylesterase 1)
- IGKC (immunoglobulin kappa constant)
- ASPN (asporin)
- ISG15 (ISG15 ubiquitin like modifier)
- PLAC8 (placenta associated 8)
- FKBP1A (FKBP prolyl isomerase 1A)
- STEAP3 (STEAP3 metalloreductase)
- IFIT1 (interferon induced protein with tetratricopeptide repeats 1)
- LAPTM4B (lysosomal protein transmembrane 4 beta)
- MAGEA3 (MAGE family member A3)
- ALCAM (activated leukocyte cell adhesion molecule)
- BEX1 (brain expressed X-linked 1)
- GTF3A (general transcription factor IIIA)
- TM4SF1 (transmembrane 4 L six family member 1)
- KRT8 (keratin 8)
- IGHD (immunoglobulin heavy constant delta)
- AKAP7 (A-kinase anchoring protein 7)
- MX2 (MX dynamin like GTPase 2)
- CNN3 (calponin 3)
- FRZB (frizzled related protein)
- CKB (creatine kinase B)
- RAB31 (RAB31, member RAS oncogene family)
- IGHM (immunoglobulin heavy constant mu)
- MAGEA6 (MAGE family member A6)
- JCHAIN (joining chain of multimeric IgA and IgM)
- CFD (complement factor D)
- COL9A3 (collagen type IX alpha 3 chain)
- VCAN (versican)
- ACAT1 (acetyl-CoA acetyltransferase 1)
- SFTPB (surfactant protein B)
- IFI6 (interferon alpha inducible protein 6)

Down-regulated or lower (54):
- HSPA2 (heat shock protein family A (Hsp70) member 2)
- CYP1B1 (cytochrome P450 family 1 subfamily B member 1)
- ZIC1 (Zic family zinc finger 1)
- CCNE2 (cyclin E2)
- BTG1 (BTG anti-proliferation factor 1)
- CXCL13 (C-X-C motif chemokine ligand 13)
- CEBPA (CCAAT enhancer binding protein alpha)
- MBP (myelin basic protein)
- CCNF (cyclin F)
- NRIP1 (nuclear receptor interacting protein 1)
- CDCA4 (cell division cycle associated 4)
- ZNF107 (zinc finger protein 107)
- CBR3 (carbonyl reductase 3)
- DNAJB1 (DnaJ heat shock protein family (Hsp40) member B1)
- EIF5 (eukaryotic translation initiation factor 5)
- XIST (X inactive specific transcript)
- KLF4 (KLF transcription factor 4)
- MYC (MYC proto-oncogene, bHLH transcription factor)
- SLC7A11 (solute carrier family 7 member 11)
- CEMIP (cell migration inducing hyaluronidase 1)
- GRAMD2B (GRAM domain containing 2B)
- EMX2 (empty spiracles homeobox 2)
- SGK1 (serum/glucocorticoid regulated kinase 1)
- SASH1 (SAM and SH3 domain containing 1)
- BAMBI (BMP and activin membrane bound inhibitor)
- SERPINE1 (serpin family E member 1)
- WDR37 (WD repeat domain 37)
- AUTS2 (activator of transcription and developmental regulator AUTS2)
- PFKFB3 (6-phosphofructo-2-kinase/fructose-2,6-biphosphatase 3)
- ZNF274 (zinc finger protein 274)
- TGIF1 (TGFB induced factor homeobox 1)
- RGCC (regulator of cell cycle)
- IGFBP6 (insulin like growth factor binding protein 6)
- APOD (apolipoprotein D)
- ETS2 (ETS proto-oncogene 2, transcription factor)
- IRS2 (insulin receptor substrate 2)
- ZFPM2 (zinc finger protein, FOG family member 2)
- NCK1 (NCK adaptor protein 1)
- RPP38 (ribonuclease P/MRP subunit p38)
- HERPUD1 (homocysteine inducible ER protein with ubiquitin like domain 1)
- C1QA (complement C1q A chain)
- ALDH1A3 (aldehyde dehydrogenase 1 family member A3)
- C1QB (complement C1q B chain)
- BASP1 (brain abundant membrane attached signal protein 1)
- CDC25A (cell division cycle 25A)
- MAP7 (microtubule associated protein 7)
- NET1 (neuroepithelial cell transforming 1)
- EHF (ETS homologous factor)
- ZFP36L2 (ZFP36 like 2 zinc finger CCCH-type)
- LTF (lactotransferrin)
- TMSB15A (thymosin beta 15A)
- ZNF432 (zinc finger protein 432)
- DDIT4 (DNA damage inducible transcript 4)
- AMD1 (adenosylmethionine decarboxylase 1)

Set: LJP006 LNCAP 3H-BMS-387032-0.12
